# Benzothiazyl Disulfide-2600 mg/kg in Corn Oil-Rat-Kidney-3d

Organism: Rattus norvegicus
Source: Enrichr library DrugMatrix
Set type: genes differentially expressed in rat or human cells and tissues after a compound
Resource: https://ntp.niehs.nih.gov/drugmatrix/

Up-regulated or higher (297):
Dusp5, Galnt2, Cdc42, Zfc3h1, Ddit4l, Pnp, Sox18, Sertad2, Ptcd3, Slc25a4, Snrpel1, Hmga2, Mmp2, Pgcka1, Palm2akap2, Usp2, Sub1, Ddx50, Tceal9, Atp6v1a, Eif3h, Psmd6, Fxyd2, Aifm1, Mtarc2,
Tmem252, Mrfap1, Ltap1, Manba, Itm2c, Ldhb, Unc50, Akr7a3, Setd5, B3GNT1, Klc4, Ufsp2, Slc25a3, Ankrd13c, Slc25a33, Txnip, Id1, Fbl, Sertad1, Ostf1, Dapk1, Psmd4, Ezr, Ap2m1, Vmp1,
Rtl8a, Psma6, Hnrnpm, Hnrnpk, Akr1b15, Adamts1, Ndufb7, Inhbe, Rps3a, Psma2, Pdcd6ip, Xylb, Rps6, Per1, Ciapin1, Ctsl, Tmed10, Hopx, Dync1li2, Gadd45a, Eps8, Hbs1l, Acsl4, Clns1a, Psmd12,
Hif1a, Sesn1, Nqo1, Ube2b, Calm2, Fcgrt, Calm3, Tmem51, St3gal6, Tmem256, Tyrobp, Zfx, Upb1, Scn4a, Prps1, Ndel1, Ghdc, Rps17, Umod, Cfl1, Tsc22d1, UGT1A6, Sik1, Mgat3, Rin2,
Ndufaf8, Msl2, H1f0, Arl2bp, Sod1, Amfr, Gipc2, Cxcl10, Rps20, Etnk1, Irf2bpl, Rraga, Cebpd, Bpnt1, Tpt1, Cd74, Nlgn2, Cryab, Hspa8, Immt, Npc2, Ugdh, Pts, Txndc12, Ran,
Dnajb9, Atp2b1, Itpa, Fibp, Acsl3, Vim, Sccpdh, Ripk4, RGD1564906, Itprid2, Klc1, Cx3cl1, Selenoh, Egf, Gsta2, Acadm, Slc35e3, Bckdhb, Cdkn1a, Epcam, Cdv3l1, Mrpl28, G6pc1, Klf9, RGD1565157,
Il33, Glod5, LOC494529, Ppp2cb, Cideb, Plpp3, Vps51, Acaa1b, Apcs, LOC120101643, Stat3, Fam98a, Cops9, Psat1, Cxcl11, Nr1h4, Clp1, Cib1, Gstt3, Klf6, Naxe, Luc7l2, Mfn2, Dpp4, Fam120a,
Rheb, Ier2, Rnf128, Lmcd1, Pnrc1, Cnn3, Cox5a, Dync1i2, Diaph1, Kcna2, Slc12a2, Smagp, C1qbp, Guk1, Rpl21, Bri3, Jun, Macroh2a1, Anxa1, Nfe2l2, Rps8, Clk4, Emc3, Atf3, Srxn1,
Tmem176a, Gucy1b2, Lyplal1, Btg2, Klf4, Alad, G0s2, Trak1, Gripap1, Gstp1, Irak2, Furin, Urod, Acta2, Tgif1, Slc9a3, Stt3b, Atp6v1h, Mrps5, Ralb, Ndufa3, Pgam1, Zfp36, Banf1, Laptm4b,
Osbpl9, Kdelr2, Gem, Rexo2, Slc25a25, Snx5, Dlc1, Tnfrsf12a, Psmd2, Psme1, Txn1, Nme2, Gpx3, Gstm1, Gsta3, Tnfsf12, Wsb2, Utp3, Fos, Nipsnap1, Ip6k1, Abcb10, Spcs3, Adora3, Egr2, Tmed9,
Zfp36l1, Ifrd1, Purb, Tsku, Dab2ip, Adh1c, Gnb1, Hspa5, Ephx1, Use1, Zfand6, Tmem50a, Lrp2, Papss2, Crem, Lamtor1, Osgin1, Depp1, Popdc2, Cdh1, Fam107b, Snapin, Pkp2, Tacr1, Spsb1,
Yrdc, Gbe1, F3, Wdr13, Rab17, Ccn2, Crb3, Hrg, Xpo7, Rfwd3, Wbp1l, Chchd4, C1h11orf58, Atp6ap2, Tcp1, Ddc, Rpl32, Pecr, Atg12, Wdr1, Kank1

Down-regulated or lower (303):
Aadat, Abca2, Abcf2, Abhd14b, Acads, Acadvl, Acox1, Acsm2, Acss2, Acy1, Adi1, Adprs, Agtrap, Agxt2, Ahcy, Ak3, Akr1a1, Anapc5, Ankrd10, Anpep, Arf4, Arf5, Arl6ip5, Atp5f1a, Atp5f1c,
Atp5f1d, Atp5mc1, Atp5mc2, Atp5pb, Atp5po, Atp6v1c1, Atrnl1, Babam2, Bckdk, Bsg, C10h5orf15, C13h1orf115, C18h18orf32, Calb1, Camk1, Camk2n1, Canx, Cbx6, Cd63, Cela1, Ces1c, Chd1l, Cisd1, Clcn1, Cln6,
Clpx, Cltc, Cltrn, Cmpk1, Cndp1, Cnpy3, Coa5, Copb2, Copg1, Cox7a2l, Cox7b, Cpd, Cpq, Cr1l, Crtap, Cryz, Cs, Csad, Csrp1, Cstb, Ctbp1, Ctdsp1, Cth, Ctsd, Cul3,
Cxxc5, Cycs, Dcxr, Ddi2, Dhrs3, Dhtkd1, Dio1, Dmgdh, Dnpep, Dpp7, Dram2, Dstn, Dusp7, Echs1, Emc10, Eps8l2, Ermp1, Esd, Ethe1, Ezh1, Fads1, Fbln5, Fbp1, Fmo3, Folr1,
Fth1, Fuom, Gabarap, Gal, Galnt11, Gamt, Gatm, Gclc, Gdi2, Glmp, Glul, Grhpr, Grpel1, Gspt1, Hadh, Hand1, Hao2, Haus4, Hfe, Hibadh, Hipk1, Hnmt, Hoga1, Hpn, Hs1bp3,
Hsbp1, Hsd11b2, Iah1, Ibsp, Idh3g, Igfbp3, Igfbp5, Isoc2b, Kdelr1, Kgd4, Khk, Kifc1, Klk1b3, Krt7, Lactb2, Lamp1, Lamp2, Ldhal1, LOC103690178, LOC302085, LOC690109, Lrpap1, Lsm10, Ltbp4, Lyz2,
Maf, Maf1, Marchf6, Mbd3, Micos10, Mif, Mllt6, Mpc1, Mpnd, Mpst, Mrpl10, Mrpl16, Mrpl53, Mrpl9, Mrps23, Msrb1, Mtmr6, Mxd4, Myh9, Ndfip1, Ndrg1, Ndufb10, Ndufb5, Nedd4, Nherf1,
Ninj1, Nisch, Nit1, Nit2, Nr1h2, Nr2f6, Nrep, Nudt4, Olfml1, Oplah, Oxa1l, P4hb, Pabir1, Pacc1, Pah, Park7, Pbld1, Pcbp1, Pccb, Pdk2, Pef1, Pfdn1, Pfdn5, Pgk1, Pgls,
Pgrmc1, Phb2, Plac8, Plbd2, Plekhb2, Pllp, Pmm2, Pnpla2, Pold4, Ppp1cc, Ppp2r1b, Psma1, Psmb7, Psph, Ptgr2, PTHR1, Ptprj, Pttg1ip, Rab11b, Rab29, Rab5if, Ramp2, Ranbp1, Rbbp7, Rbis,
Retsat, Rfk, Rhoa, Rida, Rnasek, Rnf10, Rnf181, Rnf5, Rpl10, Rpl10a, Rpl12, Rpl39, Rpl6, Rps11, Rps15, Rps19, Rpsa, S100a16, Scoc, Sdcbp, Sdhb, Sdhd, Selenbp1, Selenof, Selenop,
Selenow, Sephs1, Sephs2, Serf2, Serp1, Sert1, Sf3b2, Slc22a1, Slc22a2, Slc22a5, Slc25a10, Slc25a52, Slc27a2, Slc37a4, Slc38a3, Slc3a1, Slc48a1, Slc6a8, Slc7a12, Slc7a7, Slc7a9, Slco1a1, Smim14, Sostdc1, Spp1,
Sptbn1, Srrm2, Srsf5, Ssr2, Suclg1, Sult1c2a, Sypl1, Tagln, Tff3, Thnsl2, Timm13, Tln1, Tmbim6, Tmem126a, Tmem14c, Tmem205, Tmlhe, Tmt1a, Tns1, Tpm4, Trir, Tspan3, Tuba1b, Tubb4b, Tubb5,
Txndc15, Vps29, Wbp2
